SELL
Homo sapiens, Harmonizome dataset LINCS L1000 CMAP CRISPR Knockout Consensus Signatures

selectin L. This gene encodes a cell surface adhesion molecule that belongs to a family of adhesion/homing receptors. The encoded protein contains a C-type lectin-like domain, a calcium-binding epidermal growth factor-like domain, and two short complement-like repeats. The gene product is required for binding and subsequent rolling of leucocytes on endothelial cells, facilitating their migration into secondary lymphoid organs and inflammation sites. Single-nucleotide polymorphisms in this gene have been associated with various diseases including immunoglobulin A nephropathy. Alternatively spliced transcript variants have been found for this gene. [provided by RefSeq, Oct 2009] (NCBI Entrez Gene Database, 6402)

Link: https://ncbi.nlm.nih.gov/gene/6402
Set type: gene perturbation
Association: gene-gene associations by differential expression of gene A following perturbation of gene B
Measurement: gene expression by L1000 assay

Increased expression (249):
DNAJA3, COG7, HCRT, ADIRF, BCL7B, XIC, MSMO1, FASN, SKAP2, RRAGA, SLC6A8, DEGS1, CDH1, SIDT2, TCTA, MARCHF8, ADAT1, TMT1A, ALDH4A1, TRIB2, MET, OPN3, C14orf132, CD74, ATP6V0E2,
TNIP1, PLXNA1, FUCA1, TM7SF2, PAN2, HILPDA, TNS1, PLXNB2, PLGRKT, ZDHHC4, GPD1L, RNF187, GPX1, ATP6V1D, BCAT2, ZDHHC6, RBM47, VEGFA, GSTT2, CDH3, ITGA3, DHCR24, CCNF, SC5D, MRTFB,
GMPR, SLC5A6, AGRN, UBL3, CD81, ERI2, HCFC1R1, ST3GAL5, TBC1D16, CBR4, NVL, WDR26, ZSWIM8, SMYD2, HLA-DPA1, SLC37A4, ALOX15B, LPCAT1, PPDPF, PNPLA6, ANPEP, HMBS, IARS2, CYP4B1, SMC1A,
CDC7, ZBTB18, ADGRF5, RAB13, SLC25A1, CYP27B1, SYT17, SLC25A14, ZNF512B, NCAPD3, NOTCH1, SPATA20, TSNAX, AKR7A2, CTNND1, OBSL1, GUSB, GABBR1, FAAH, ACP5, WDR13, CDC42BPB, LONP1, RASSF2, LDOC1,
TUFM, DCXR, FECH, NRN1, GTF3A, ABHD11, SPARCL1, GOLGA8A, ORAI3, GALNT1, IGFBP4, NUDT4, FIS1, OCRL, BCAS3, ARG2, SLC30A9, ARNT2, TAF10, HPCAL1, PMEL, SLC7A8, SDC1, TCEAL2, FAM234B,
CREBL2, MARCHF2, EPRS1, PIGG, ZNF580, MPPED2, CUL9, TGM2, ERBB2, VPS35L, PKD1P1, WBP1L, RPS6KA2, GPNMB, ZCCHC24, DCT, NELFB, SLC7A1, SRRM2, SMARCA4, MEPCE, DHTKD1, SIGLEC15, UROS, PRDX2,
SNCA, CPSF1, MARF1, IFT27, INTS1, BANK1, DGKZ, GPR137B, AMZ2, BRD4, ARHGEF4, RNASE6, TMEM106C, TM9SF3, NOTCH3, LDB2, EIF2AK2, UROD, GREB1, PACSIN2, CCK, CES1, WFS1, BLNK, TARP,
CTSH, SLC16A5, MAGED1, PRSS8, GLO1, CRYBG1, MICU2, PLK1, RUSF1, XYLT1, DCAF8, TTC3, HAGH, THAP7, KRT14, SLC35E2B, KCNN2, LTBP2, COX15, XPNPEP1, RGS12, GDE1, CROT, DMTN, CLCN3,
EPS8, MEA1, SOX13, NKG7, MICAL2, RETREG3, VEGFB, GSTP1, ZMIZ2, RAB29, LSM5, KRABD4, MPHOSPH8, JPT2, FANCG, POLR2A, SPG7, NHS, TNS3, SLC66A2, DENND4B, DPY19L1, CHST2, RCC1L, METTL9,
BFAR, ARL6IP1, CRYL1, NBL1, SUV39H1, SYNPO, C1orf216, CARM1, CX3CL1, VARS1, HEY1, PGLS, UBXN6, GAA, CHKB, F8, GTSE1, ZBTB48, IMPDH2, TICAM1, TRRAP, APOC1, ALDH9A1, PLP1

Decreased expression (249):
MAP7, SSBP2, RPS4Y1, S100P, BMP4, CCN2, ALDH1A1, RRS1, TM4SF1, DKK1, MMP7, DACH1, FNDC3B, DLK1, COL15A1, DCN, KDM5D, ADM, OSR2, RHOBTB3, CASP10, LGALS1, IKBKE, TFPI2, FST,
PCSK1, TRAM1, CDCA4, GRIA2, RCAN2, NRCAM, TXNIP, ITGA6, MBD1, PERP, SRC, AGTR1, NPR3, KRT23, DUSP1, LAMA2, BTG1, SERPINB2, ITM2A, DDX3Y, TLE1, MRPS30, EIF1AY, GCH1, GLUL,
ACTA1, CRISP3, TPD52L1, CEACAM6, MFAP4, CRIP1, KLF6, COL3A1, CFB, NREP, BEX4, CXCL8, PTBP3, YBX3, HMGCS2, MB, MCL1, ITPRID2, NR1D2, CPB1, NRIP3, ESRP1, TGFBR3, TFF1, AKR1C3,
ATF3, AGT, MEIS1, TENT5A, TCIM, SLN, FABP5, LCN2, NFATC3, DEPTOR, VCAN, ACTC1, TCEAL9, CCNA2, PROS1, GABRP, DNAJC6, DCLK1, STAT3, CKS2, ISL1, HERPUD1, LTF, SRSF10, VNN1,
PITX3, PDP1, THBS1, NOVA1, PAM, GAS1, SCGB1D2, SCGB2A1, CDKN2A, PAX6, CTSK, CLU, PCDH9, SERPINA3, S100A7, COL4A5, KRT19, C1S, CXCL14, PDGFRA, S100A9, CHGB, FBLN5, RAB32, ANXA1,
RSRC2, CTSZ, EHF, C3orf52, ANGPT1, IFITM1, PITX1, CEACAM1, MYB, HSPB1, SLC27A2, CRYAB, CALB1, ALDH1A2, MAGEA3, SRSF1, CYBA, PLCB1, CHD1, HSPA2, MYL2, GASK1B, IL6ST, PAPSS1, AQP3,
TCP1, TNNT1, MOB4, SPIN1, FNDC3A, NTS, HNRNPA0, IGF2BP3, SERPINE2, ZNF207, GAPDH, LRRN3, OLFML1, PCLAF, PHACTR2, EMC2, CXCL5, HSPE1, DDX21, NFASC, MYL1, RAB1A, TNNC1, BTF3P11, APOH,
CHRNA3, LRRC31, MARCKS, TCN1, G0S2, SERPINA6, SVIL, RCBTB2, TMEM47, CEACAM5, GLRX, AZGP1, APOA2, MYOT, RBMS1, COL5A2, COL6A3, RND3, MEX3C, PLA2G2A, DUSP5, TFF3, FCN1, CYP1B1, FOXD1,
TXN, RELN, TRPA1, FILIP1L, IL20RA, KLF5, C1R, CDK17, F5, PAWR, PMAIP1, MRPL18, HSD17B2, LMCD1, AGR2, RAB40B, NAMPT, ACTG2, PKP2, MATR3, TOX3, PLEKHA5, H2BC5, U2AF1, AKR1C2,
SIK1, MAN2A1, PELI1, IL15, CLDND1, RGCC, NUSAP1, HOXB2, AKAP8, TPD52, MRPL42, PMP22, CPA3, LOXL1, VASP, PPP2CB, POSTN, ME2, COL1A1, ADGRG2, CST1, OSBPL1A, PDLIM3, CAPRIN1
